Gene list: Modes Smad2 Nodal Chip GSE77454 3
Species: Mus musculus
Database: Enrichr library RNAseq Automatic GEO Signatures Mouse
Study: GSE77454
Set type: genes differentially expressed between conditions of a GEO RNA-seq study

Up-regulated or higher (250):
1810009A15Rik, Aacs, Actb, Actg1, Adamts15, Aif1l, Ak4, Akr1b1, Aldoa, Amotl2, Apex1, Arfgap2, Arhgap45, Arhgdia, Arrdc3, Atp6-ps, B3gnt7, Bms1, Bub1b, Calr, Cand1, Carm1, Ccn1, Ccnd1, Ccnd2,
Ccne1, Cct3, Cdc20, Cdc25a, Cdca5, Cdca7, Cdk1, Cdk4, Cdx2, Cherp, Ckb, Col18a1, Cxcl12, Dcaf12l1, Ddx18, Ddx39b, Drg2, Dtl, Dusp5, Dusp9, Dut, Dynll1, Eef1d, Efnb1, Egln1,
Egr1, Eif3b, Eif4a-ps4, Eif4a1, Eif4a3, Eif4g1, Eno1, Eno1b, Epop, Exo1, Fads2, Fam162a, Fasn, Fkbp4, Flna, Fos, Fscn1, Fzd10, Gap43, Gapdh, Gbx2, Gdf3, Glul, Gm10052, Gm13237,
Gm15459, Gm4735, Gm5537, Gm7993, Gm8355, Gmnn, Gpx4, Greb1l, Grsf1, Grwd1, Higd1a, Hk2, Hmga1, Hmgcr, Hmgcs1, Hnrnpa3, Hnrnpab, Hnrnpc, Hnrnpf, Hnrnpl, Hnrnpm, Hsp90aa1, Hsp90b1, Hspa5, Hspa8,
Hspd1, Hsph1, Id1, Id2, Insig1, Irx3, Jun, Kat7, Kdm2b, Kdm3a, Kif20a, Klf2, Klf6, Klhdc4, Kpnb1, Lap3, Ldha, Ldlr, Lhpp, Lin28a, Lmnb1, Loxl2, Lsm3, Lsr, Lss,
Macroh2a2, Marcksl1, Mcm3, Mcm4, Mcm5, Mcm7, Meis2, Mix23, Mrpl11, Mrpl12, Mrpl51, Mrps18b, Mrto4, Msmo1, Msx1, Msx2, Mt1, Mt2, Mybbp1a, Mybl2, Nasp, Nherf1, Nifk, Nkx1-2, Nlrp12,
Nol6, Nolc1, Nop16, Nop2, Nrp2, Nsdhl, Nsun2, Ntn1, Nucleolin, Nudt4, Oat, Odc1, Id3, Orc1, Pa2g4, Parp1, Pcbp1, Pcdh1, Pcna, Pcyt2, Pdia3, Peg10, Peg3, Pfn1, Pgam1,
Pgam1-ps2, Phlda2, Pak1, Plekha2, Podxl, Porcn, Ppa1, Ppia, Ppp1r10, Pprc1, Prdx6, Prelid1, Prickle1, Prmt1, Prpf38a, Prtg, Ptbp1, Pwp1, Rangap1, Raver1, Rbbp7, Rbm10, Rbm14, Rbm19, Rbmxl1,
Rgma, Rhob, Rnps1, Rnps1-ps, Ror2, Rpl7l1, Rps12l1, Rrm1, Rrm2, Sall2, Sall3, Sall4, Scd2, Sec61g, Sf3b3, Slbp, Slc16a3, Slc2a1, Slc2a3, Smn1, Smo, Sms-ps, Snrnp40, Snu13, Spry4,
Sqle, Stip1, Sytl2, Tbx3, Tfap2a, Tfap2c, Tnfrsf19, Tomm40, Topors, Tpi1, Tpm1, Trim28, Tuba1b, Tubb4b, Tubb5, Tubb6, U2af2, U2surp, Ubc, Uhrf1, Umps, Vim, Vrtn, Wnt8a, Zfp36l2

Down-regulated or lower (250):
Scarb2, Cpeb1, Serinc3, Tbc1d9, Tmem47, Lars1, Klf10, Zfp397, Ube3a, Asns, Ccni, Pkdcc, Slc7a5, Ccny, Ankrd44, Grina, Optn, Prkacb, Dnmt3a, Crebrf, Lamp2, Sft2d2, Igsf3, Arhgef3, Sars1,
Slc1a4, Rab18, Ell2, Cdc50a, Ube2d3, Ppp1cb, Glipr2, Pmepa1, Trim66, Stom, Fmnl2, Tsc22d3, Thoc2, Map1lc3b, Il17rd, Aldh1l2, Zic3, Pdcd4, Atf5, Zfp268, Ostm1, Sesn2, Cd59a, Atxn3, Cdkn1b,
Slc6a6, Pnpla8, Tmem263, BC030336, Klhl24, Snx30, Fnip1, Trib3, Crebzf, Arglu1, Slc6a15, Ptms, Trh, Slc1a3, mt-Atp8, Ap3b2, Acap2, AW549877, Mbtd1, mt-Co3, Gmfb, Slc1a5, Eomes, Slc25a36, Etnk1,
Nars1, Tcn2, Slc38a2, Cftr, Mthfd2, Nrcam, Gm4631, Rnf11, Marchf6, Rassf4, Smyd3, Prickle2, Yars1, Rbm24, Tasor, Lgr4, Lbh, Dclk1, B230219D22Rik, mt-Nd1, Elavl2, Irs4, Calca, Bcat1, Taok3,
Iars1, Tspan2, Fam171b, Raph1, Lratd2, Ppp4r4, Etv1, Pnpla6, Asah1, Pten, Slc23a2, Atp10d, Kcnj3, Zfc3h1, Pcmtd1, Pitx2, Deptor, Lefty1, Itch, Ghitm, Ogt, Gpt2, Zbtb18, Rps6ka2, Cmah,
Arl4a, Sh3bgrl, Pipox, Stc2, Purb, Psap, Tnks, Hipk1, Zfp317, Rsrp1, Grn, Tapbp, H1f0, T, Kif21b, Ptbp2, Satb1, Skil, Wdr26, Klc4, Chac1, Ubr7, Aars1, Atp13a3, Utrn,
Stk40, Phf10, mt-Atp6, Slc7a1, Slc7a3, Gm38393, Nfat5, Aldh18a1, Chst15, Pck2, Mthfr, Herpud1, Ago1, Cnr1, Cars1, Ppp1r15b, Slc7a7, Gpd1l, Samd8, Kif1a, Vegfa, Agpat3, Tfdp2, Dtna, Eif4ebp1, Psph,
Kras, Hltf, Steap2, Atp6ap2, Gars1, Hhip, Ubxn7, Gna13, Akt3, Desi2, Ppp3r1, Atf6, Zfp979, Shmt2, Cnpy1, Cox7a2l, Nfe2l1, Cripto, Slc6a9, Nectin3, Vldlr, H2az1, Calcr, Plekha1, Cdk6,
Mib2, Fam8a1, Txnip, Fbxl20, Chuk, Pycr1, Zbtb44, Ccpg1, Dhrs7, Tars1, Arfgef2, Shisa3, mt-Nd4, Scamp1, Spty2d1, Rhoq, Rims3, Psat1, Arl14ep, Naa30, Otub2, Marcks, Uap1l1, Tbl1xr1, Rftn2,
Cth, Ttc39b, Abcg2, Slc3a2, Pycr2, Lrig2, Tmx4, Rab1a, Sox4, mt-Co1, Trpm7, Tmem63a, Zfp808, Mycl, Tent5a, Eef2, Arrdc4, Bmf, Oprk1, Plagl1, Pafah1b2, Cebpg, Tnfaip2, Stx7
